Organism: Homo sapiens
Source: Enrichr library LINCS L1000 Chem Pert
Set type: genes differentially expressed after treatment with a drug or compound
Resource: https://clue.io/

Up-regulated or higher (58):
ADH5 WSB2 TALDO1 WNT7A ZXDB DSG2 PMPCA ZWINT RREB1 KCNMA1 RPA1 EP400 CLCN7 TBC1D1 PKLR PAX4 TRIM13 BTF3P11 IPO7 IL17RC CHRDL1 COPS7B KCNK5 NPEPL1 NPBWR2
CA12 NR4A3 KCND3 ABL1 HUS1 RARB BATF CFAP45 ARHGAP28 DCAF11 NR3C1 CMAS REEP4 NRF1 CACYBP HNRNPH2 NOTCH1 CCL17 PNLIPRP2 PLCE1 WASHC3 ST3GAL6 IMPG1 NR2F6 FAM234B
DLGAP4 ZNF329 TANC2 ITCH NAXD ZWILCH MYO10 CEND1

Down-regulated or lower (16):
- CRB1 (crumbs cell polarity complex component 1)
- ETHE1 (ETHE1 persulfide dioxygenase)
- MYCBP (MYC binding protein)
- EPB41L2 (erythrocyte membrane protein band 4.1 like 2)
- AQP1 (aquaporin 1 (Colton blood group))
- DHRS12 (dehydrogenase/reductase 12)
- GYPB (glycophorin B (MNS blood group))
- CACNB1 (calcium voltage-gated channel auxiliary subunit beta 1)
- AP3S2 (adaptor related protein complex 3 subunit sigma 2)
- CALM1 (calmodulin 1)
- PLEKHM1 (pleckstrin homology and RUN domain containing M1)
- CDC45 (cell division cycle 45)
- CPNE6 (copine 6)
- CLDN7 (claudin 7)
- GABRA4 (gamma-aminobutyric acid type A receptor subunit alpha4)
- DOCK9 (dedicator of cytokinesis 9)

Set: CPC020 HT29 6H-BRD-K04733502-10.0
